GSE100067 IsletMacrophs-B6.g7 Mm Macroph
Homo sapiens, Enrichr library Diabetes Perturbations GEO 2022

Study: GSE100067
Set type: genes differentially expressed in disease samples or models against controls
Resource: https://appyters.maayanlab.cloud/#/Gene_Expression_T2D_Signatures

Down-regulated or lower (201):
CABP7 EMCN ZBTB7C SLC38A5 CORO2B SYTL2 SOX18 SOBP COL6A6 DIO1 APOC2 PPP1R1A KCNJ8 RAB34 HCAR1 ADRA2A HS3ST1 FOXF1 DMPK PRKCZ THRB HUNK BRSK1 NR1H4 SLAIN1
ASPN CHN1 TMEM255A TNFRSF9 SHISA2 ABHD14B PLPP3 TIMP3 VILL SPINT1 CFAP126 LTBP4 CYB561 EYA2 RIPK4 SERPINA7 RPL29 CAP2 CD200 KLHL41 ALK HAPLN1 HEPACAM2 MN1 GLRA1
LHX1 SOX17 RUNX1T1 GIMAP1 ADAMTS12 MAGEE2 GDAP1 CYP26B1 CCSER1 SLC9B1 CYYR1 SORCS2 ACE2 ROR2 SCNN1B CEP85 MYO18B INSM1 SERTAD4 MEOX2 ISL1 CCDC136 KCNMB2 GLIS2 ABAT
ADAMTS5 DLL1 FRZB SNRPN NKX2-2 MAP7 ACTA1 KCNJ6 FAT3 ARL9 VSIG2 DCN CRYBB3 OLFM4 NALCN SYN3 IGSF9 PKLR HAND2 UCHL1 GGT7 TRPM5 MATN4 GSG1 IRS1
RASL10B DLGAP3 HMGCLL1 SMC1B PKNOX2 MEOX1 ARHGEF9 KCNH2 ENHO SBK3 GPR161 ENPP2 AVPR2 ATP1B2 SH2D4B RXFP2 S100A16 AMPH KIF17 ECHDC2 TMEM63C SMCO3 ESM1 SDC2 CMYA5
RFX2 TMC7 COX6A2 ANKRD37 TGFBR3L SEZ6L2 AK5 TSHZ3 PDLIM3 RBFOX1 IGFBP3 PCDHGB2 EPS8L1 PRNP PCDHB7 POU6F2 VWA5B2 MUC20 HLF NXPE4 PXDN GPR173 PCDHGA5 PTPRM SLIT1
BCAM ARHGEF25 GPC3 CAMK1G DMWD ATP8B1 BAIAP3 ZMAT4 ELMO3 LMCD1 NCAM1 GDF10 GRB10 APLP1 HYDIN FAT4 MLXIPL RAB39B CADPS2 CCDC184 SLC4A8 ZCCHC18 PHYHIPL SSPN MAP3K6
CDHR2 KLF5 PHYHIP NCAM2 MNS1 FAXC CLDN7 ADAM22 GPX8 NKX6-1 PARM1 APOLD1 DLL4 REEP6 PCP4L1 AFF2 GCGR ARNT2 LIMCH1 ACR HOXD10 DLK1 CRLF2 BCAR1 COL11A2
ASB4
